BRD-A25736793_everolimus_HT29_24_h_1.11_um
Homo sapiens, Harmonizome dataset LINCS L1000 CMAP Signatures of Differentially Expressed Genes for Small Molecules

Set type: small molecule perturbation
Association: gene-small molecule associations by differential expression of gene following small molecule perturbation
Measurement: gene expression by L1000 assay

Increased expression (51):
- ANK3 (ankyrin 3)
- BDH2 (3-hydroxybutyrate dehydrogenase 2)
- BIK (BCL2 interacting killer)
- BLNK (B cell linker)
- C14orf132 (chromosome 14 open reading frame 132)
- C2CD5 (C2 calcium dependent domain containing 5)
- C4BPA (complement component 4 binding protein alpha)
- CHI3L1 (chitinase 3 like 1)
- CHL1 (cell adhesion molecule L1 like)
- CP (ceruloplasmin)
- CRISP3 (cysteine rich secretory protein 3)
- CYP4B1 (cytochrome P450 family 4 subfamily B member 1)
- DDX17 (DEAD-box helicase 17)
- DUSP10 (dual specificity phosphatase 10)
- DUSP6 (dual specificity phosphatase 6)
- FOLR1 (folate receptor alpha)
- FOXO4 (forkhead box O4)
- GPNMB (glycoprotein nmb)
- GPR137B (G protein-coupled receptor 137B)
- HNMT (histamine N-methyltransferase)
- HOXA5 (homeobox A5)
- HOXB2 (homeobox B2)
- HOXC6 (homeobox C6)
- IFI27 (interferon alpha inducible protein 27)
- IFI44L (interferon induced protein 44 like)
- IFIT1 (interferon induced protein with tetratricopeptide repeats 1)
- IFITM1 (interferon induced transmembrane protein 1)
- IGFBP2 (insulin like growth factor binding protein 2)
- ISG15 (ISG15 ubiquitin like modifier)
- LAT2 (linker for activation of T cells family member 2)
- LY96 (lymphocyte antigen 96)
- MAFF (MAF bZIP transcription factor F)
- MB (myoglobin)
- MEIS1 (Meis homeobox 1)
- MFAP5 (microfibril associated protein 5)
- MKNK2 (MAPK interacting serine/threonine kinase 2)
- NDUFB4 (NADH:ubiquinone oxidoreductase subunit B4)
- PLAAT3 (phospholipase A and acyltransferase 3)
- PRUNE2 (prune homolog 2 with BCH domain)
- RBP1 (retinol binding protein 1)
- SCGB2A1 (secretoglobin family 2A member 1)
- SOX11 (SRY-box transcription factor 11)
- TBL1X (transducin beta like 1 X-linked)
- TMSB15A (thymosin beta 15A)
- TOX (thymocyte selection associated high mobility group box)
- TPD52L1 (TPD52 like 1)
- TSPAN6 (tetraspanin 6)
- TST (thiosulfate sulfurtransferase)
- UGT2B15 (UDP glucuronosyltransferase family 2 member B15)
- WDTC1 (WD and tetratricopeptide repeats 1)
- ZFPM2 (zinc finger protein, FOG family member 2)

Decreased expression (21):
- KRT17 (keratin 17)
- SRGN (serglycin)
- SOX9 (SRY-box transcription factor 9)
- TRH (thyrotropin releasing hormone)
- 1060P11.3
- COL15A1 (collagen type XV alpha 1 chain)
- CFD (complement factor D)
- PDXK (pyridoxal kinase)
- TM4SF1 (transmembrane 4 L six family member 1)
- AKR1C3 (aldo-keto reductase family 1 member C3)
- GJA1 (gap junction protein alpha 1)
- FASN (fatty acid synthase)
- CSGALNACT1 (chondroitin sulfate N-acetylgalactosaminyltransferase 1)
- RNH1 (ribonuclease/angiogenin inhibitor 1)
- HSPA4L (heat shock protein family A (Hsp70) member 4 like)
- IFRD2 (interferon related developmental regulator 2)
- AKR1C2 (aldo-keto reductase family 1 member C2)
- AKR1C1 (aldo-keto reductase family 1 member C1)
- CYTL1 (cytokine like 1)
- IFRD1 (interferon related developmental regulator 1)
- KRT14 (keratin 14)
